# doxorubicin-5671

Organism: Homo sapiens
Source: Enrichr library Old CMAP
Set type: genes differentially expressed after treatment with a drug or compound
Resource: http://www.broadinstitute.org/cmap/

Up-regulated or higher (100):
ACTG2, ALOXE3, BAZ2A, BCAM, CASQ2, CCL13, CHRNA6, CLPS, COL5A1, COL5A2, COPZ2, CRHR2, CSTA, CYLD, DICER1, DPYSL4, EGFL7, EGFR, EPB41L1, FCMR, FGD1, FGL1, FHIT, FN1, GALNT12,
GAP43, GCNT4, GH1, GYG2, GYPC, HAPLN1, HDAC9, HIPK3, HOMER3, HOXA2, HSD3B1, IDUA, IGSF1, IL12RB1, KIDINS220, KIF25, KLK8, KMT2D, KRT17, KRT86, LAT2, LDB3, LINC00588, LLPH, LOC100288178,
MAOA, MAPRE3, MATN3, MBD2, MED16, MED25, MIER2, NBL1, NDRG2, NDUFA7, NFKBIB, NPPB, NPY4R, OASL, OR12D3, PCDHB17P, PCSK6, PDE6B, PEX10, PHKG1, PHLDB1, PLAUR, POLD2, PROS1, RABEP2,
RHAG, RPL10L, RPS9, RTEL1, S100A11, S100A6, S100A7, S100A8, SCN1B, SEMA3B, SERPINF1, SGK2, SLC30A3, SMG5, SPINK4, STS, SYMPK, SYN2, TARP, TLE2, TMEM242, TP63, TPSB2, WIZ, YY2

Down-regulated or lower (100):
ADNP AMIGO2 AMOTL2 ANKRD49 ARHGAP12 ARID5B BAMBI BANP BRIX1 CDKN1B CEBPB CITED2 DDIT4 DKK1 DNAJB1 E2F6 EFNA1 EGR3 EIF2AK3 FADD FBXO5 FOXA1 GCC1 GRHL2 HAUS3
HILPDA ID1 ID3 IER2 IER3 IER5 IFRD1 IRS1 IRX5 JMJD1C JUNB KANSL2 KIAA0232 KLF10 LEMD3 MAD2L1BP METTL18 MPHOSPH10 MYC NDC80 NFIL3 NFKBIA NXT1 OSR2 OXSM
PALB2 PLEKHF2 PLK2 PNRC2 PPAN PPM1D PPP1R10 PPP1R8 RASGRP1 RBM15 RBM7 RHOB RIOX1 RND3 RNF113A RNF139 RPP38 RSBN1 SERTAD2 SERTAD3 SLC30A1 SLC38A2 TAF5 TBCC TIPARP
TOB1 TRIB1 TRIM13 TRIM32 TRIM52 TSC22D1 TXNIP TYW2 WDR5B XKR8 YRDC ZBED5 ZBTB10 ZBTB24 ZC3H4 ZCCHC8 ZIC1 ZNF14 ZNF217 ZNF267 ZNF273 ZNF274 ZNF394 ZNF443 ZNF84
